# CPC017 MCF7 24H-gangleoidin acetate-10.0

Organism: Homo sapiens
Source: Enrichr library LINCS L1000 Chem Pert
Set type: genes differentially expressed after treatment with a drug or compound
Resource: https://clue.io/

Up-regulated or higher (8):
APOA1 AVEN CBLB CHD7 DICER1 ITSN1 NTRK2 PPWD1

Down-regulated or lower (18):
BBS4, CCND2, CRYZ, DNAI2, DSG2, EDA2R, GCAT, IFNA2, KLHDC8A, LPAL2, NPEPL1, PGM5, PHKA1, REEP4, RGS5, TM4SF1, WNT7A, WSB2
